Isre asc contain irf seq, PMC5768180 (Table3)
Homo sapiens, Enrichr library Table Mining of CRISPR Studies

Study: PMC5768180
Set type: hits from tables of published CRISPR screens

Genes (22):
BLK, XBP1, CASP5, STAT4, NFKB1, IL6, MKI67, CD38, AICDA, IRF5, RELA, IRF4, LYN, PAX5, BTK, STAT3, IKZF2, IL12A, MYC, PRDM1, RELB, IKZF1
